Set: CPC016 SKB 24H-u 18666a-10.0
Species: Homo sapiens
Database: Enrichr library LINCS L1000 Chem Pert
Set type: genes differentially expressed after treatment with a drug or compound
Resource: https://clue.io/

Up-regulated or higher (66):
GNB5, KDM3A, DNAJC9, NOTCH1, ASGR2, BRCA2, ASAP3, DYRK2, DLGAP1, ATP2B1, MSH6, APOE, CMAS, SLC25A4, CLPX, TMEM50A, ASB6, NAXD, COL1A1, APOOL, ALDH1L1, H3C11, BATF, AMOT, EP400,
ASH1L, AIRIM, CACYBP, DSG2, ATP6V1F, ACOX1, CBFA2T2, GHR, ATP13A1, CDK2, PTPRF, B4GALT7, CA12, CRK, CFAP45, DIPK2B, RPL39L, ATP6V0E1, DLGAP4, CLCN7, CHRDL1, ARHGAP28, GPR12, IL1R1, FAM163A,
ART3, ATXN2L, GNAI3, CRISP3, ABL1, APOC4, SPP1, CIZ1, COG2, ATP9A, CLTA, DPT, C1orf56, NR3C1, ARIH1, GMNN

Down-regulated or lower (44):
- AKT1 (AKT serine/threonine kinase 1)
- ASF1A (anti-silencing function 1A histone chaperone)
- ATF7IP (activating transcription factor 7 interacting protein)
- BCL6 (BCL6 transcription repressor)
- BNIP3 (BCL2 interacting protein 3)
- CEND1 (cell cycle exit and neuronal differentiation 1)
- COPZ2 (coat protein complex I subunit zeta 2)
- DENND2D (DENN domain containing 2D)
- DTNA (dystrobrevin alpha)
- EDA2R (ectodysplasin A2 receptor)
- ERC2 (ELKS/RAB6-interacting/CAST family member 2)
- HAVCR1 (hepatitis A virus cellular receptor 1)
- NEU2 (neuraminidase 2)
- NPEPL1 (aminopeptidase like 1)
- NPHP4 (nephrocystin 4)
- PCMT1 (protein-L-isoaspartate (D-aspartate) O-methyltransferase)
- PLSCR2 (phospholipid scramblase 2)
- PLSCR4 (phospholipid scramblase 4)
- PLXDC1 (plexin domain containing 1)
- PLXNA1 (plexin A1)
- PODXL (podocalyxin like)
- PRX (periaxin)
- PTMA (prothymosin alpha)
- REEP4 (receptor accessory protein 4)
- RFPL2 (ret finger protein like 2)
- RNASEH2A (ribonuclease H2 subunit A)
- RPA1 (replication protein A1)
- RPL18 (ribosomal protein L18)
- RREB1 (ras responsive element binding protein 1)
- SERPINB13 (serpin family B member 13)
- SIKE1 (suppressor of IKBKE 1)
- SLC22A1 (solute carrier family 22 member 1)
- SLC29A1 (solute carrier family 29 member 1 (Augustine blood group))
- SLC30A10 (solute carrier family 30 member 10)
- SLC38A7 (solute carrier family 38 member 7)
- SLC3A2 (solute carrier family 3 member 2)
- SOD2 (superoxide dismutase 2)
- SOX11 (SRY-box transcription factor 11)
- SPINK2 (serine peptidase inhibitor Kazal type 2)
- SPPL2B (signal peptide peptidase like 2B)
- SRC (SRC proto-oncogene, non-receptor tyrosine kinase)
- SSTR3 (somatostatin receptor 3)
- TCEAL4 (transcription elongation factor A like 4)
- UBR7 (ubiquitin protein ligase E3 component n-recognin 7)
